Organism: Homo sapiens
Source: Enrichr library L1000 Kinase and GPCR Perturbations
Set type: genes differentially expressed after knockdown, knockout, mutation or overexpression of the named gene
Resource: https://clue.io/

Up-regulated or higher (300):
ABCB9, ABCG4, ACAD10, ACSL6, ADAM18, ADPRM, ADRB2, AHDC1, AIP, AIRE, AMN, AP2M1, APBA1, APC2, APOL5, ARB2A, ARFGEF2, ARL4D, ARL6IP4, ASMTL, ASMTL-AS1, BAHCC1, BAIAP2, BCL2, BMP8A,
BORCS8, BRD8, BRF2, BTN3A2, CACNA1B, CADM3, CADM4, CBR4, CCDC69, CCDC82, CCDC85B, CCDC92, CCR7, CCT7, CD28, CDC37L1, CDH18, CDHR1, CDK19, CDK5RAP1, CDKN2A, CFAP410, CFAP45, CHD1L, CHRNG,
CHST10, CIC, CLUL1, CNDP2, CNOT4, COA4, COPS7B, COPZ2, COX17, COX6A1, CRYBB2P1, CRYGD, CSH1, CSH2, CSHL1, CTNNA3, CTSL, CUL5, CXCR1, CYP1A2, CYP2A7P1, CYP2C18, DAPP1, DDT, DDX27,
DKFZP434A062, DLGAP2, DMAC2L, DNAAF8, DNALI1, DNASE1, DRD2, DRICH1, DUSP8, E2F2, EDEM2, EDN2, EEF1A1, EFCAB6, EGFR, ELN, ELOA, EML3, EPB41L2, EPO, ETV4, EVX1, EXOSC2, FAM50B, FAM76A,
FGF22, FGFR4, FLT4, FOSL1, FOXG1, FOXH1, GAP43, GATB, GEMIN4, GGA1, GH2, GJC2, GLMN, GMPPA, GNL2, GPC4, GPER1, GPR107, GPX1, GRPEL1, GTF2E1, H2AC8, H3-4, HDAC11, HDC,
HEMK1, HIVEP2, HMGB3P1, HMX1, HRH1, HSBP1, HSF2, HSF4, HSPA9, HTR6, IDH3B, IFT38, IFT56, IKZF4, IL12RB2, INHBA, INPP5D, IPCEF1, ITCH, ITPA, JAM3, JPH2, KDM5A, KDM8, KEAP1,
KLHL11, KLHL25, KLHL29, KMT2D, KRABD4, KRT19P2, KRT81, LAMC2, LENEP, LEPROT, LGALS13, LINC01963, LIPF, LMX1B, LOC100131532, LOC79999, LPAL2, MAFK, MATN4, MCCC1, MCTP2, MIIP, MIS12, MMP25, MPP1,
MRPL17, MRPS18B, MTF2, MTNR1B, NAALADL1, NAB2, NCAPH2, NDUFA10, NDUFAF5, NECTIN1, NFS1, NME7, NOC4L, NPAS1, NPHS1, NPIPB3, NPPA, NR4A1, NTF3, NTRK2, OPRD1, OR7C2, OSGIN1, PABPC1, PDE6A,
PDLIM4, PIGR, PKN2, POMGNT1, POMT2, PPFIA3, PPIL6, PPY2P, PTGDR, PTGDR2, QRSL1, RAB13, RALA, RALGPS2, RAPSN, RASGRF1, RASGRP2, RBM12, RBMX2, RCAN3, REEP5, RGS2, RIF1, RIN1, RNASEH2A,
RPL13P5, RPL23A, RPL30, RPL39, RPL41, RPL7A, RPLP1, RPS18, RPS28, RPS4X, RRP1, RTF2, RTN4, SARAF, SAV1, SCAND1, SCN10A, SLC25A11, SLC35B1, SLC35F2, SLC8A1, SMOX, SNAI1, SPG21, SPMAP2,
SPP2, SRD5A2, SRP19, STAMBP, STC2, STK32B, SULT1A1, TBKBP1, TEC, TENM4, TEX30, TGM4, THAP10, THBS3, TLE6, TLX2, TMEM248, TNP1, TOMM20, TOX4, TPK1, TPT1, TRAF3IP3, TREX2, TRIM28,
TSC22D1, TSPAN2, TTC38, UBOX5, UBQLN3, USP34, USPL1, VARS1, VGLL4, WASF3, WDR33, WDR4, WDR83OS, WNT1, XPNPEP1, YIPF2, YJU2, YJU2B, ZBTB32, ZCCHC2, ZMAT4, ZNF335, ZNF639, ZNF84, ZNHIT2

Down-regulated or lower (300):
SLC2A4 CRYAA ATRX DIAPH2-AS1 DPYD OR3A2 LRP4 SHCBP1L CUZD1 GABRG3 DNAH2 NR2F6 KHDC4 XCR1 STAB1 GP6 GSG1 CDC45 CRISP1 RRM2 RPS6KC1 NRXN3 RBL1 ADAMTS7 ABCD2
STK38 EPS8L2 TRAPPC4 RNF170 MC5R PSMD5 MAPK13 DUX4L8 PRPS1L1 TUG1 OPRM1 CEP85 BRWD1 CDC6 ADAM5 ABRAXAS2 NPAP1 RANBP10 PAX6 TPP2 CALCR RXYLT1 IGHA1 TINF2 MAN1A2
IGF2BP2 TMEM267 MRPL34 RPRD1A USP2 SLC24A2 YWHAE PRKAR1B HYDIN OTULINL VPS26A CARM1 CSTPP1 TMEM144 NUP50 CLEC16A HERC4 HES2 RABEP1 AKR1C2 POLR3F FSCN3 RBM12B-AS1 KIR2DL5A PHLPP2
TAL1 KLHDC10 NSD2 ADGRF5 ASF1A SIGMAR1 ADD3 PCDHGA3 TJP3 MFSD6 ARL5A UNC93A LTB4R2 DVL1 MYD88 ASMT TMPO SPOCK3 POU2F3 HERC1 TRPA1 CYB561 OTUD7B ITGA2B UBE2G1
CEP162 OR2B2 RHOBTB1 SLC5A12 OSBP TTC23 RNF8 ECE1 MYO3A PAFAH1B1 GEMIN8 CASQ1 MAGEB4 FBXL2 CFAP74 IQCH NCK1 LOC100287483 MAPT SRD5A3 CSNK1G1 POGZ CPLX2 LOC100130331 GRK4
ATXN10 LAP3 HECA UMPS KRTAP9-9 ULK2 PRRC2A EGFL6 COQ10B ZNF75D GNAS HS3ST3B1 EXO1 FRMD4B ATP13A2 TRMT9B NRG2 AMOT NTNG1 HIGD1B TRPM3 SSR1 HSPA8 GLP2R ELOVL6
TSR3 IQCK GGA2 QRICH1 UMOD APH1A JAK3 VDAC3 BMP2K DPY19L1P1 SLC37A1 CCDC88C MRC2 IFT57 BMP4 XPA PCLO TNK1 MRS2 TLL1 TAF1A SHANK2 SPTLC3 PRP4K EMC9
STXBP2 LCOR LGALS13 TLE1 H2BC11 SERP1 RALGPS1 PLA2R1 INTS7 ADCY10 NBR2 H2AJ H3C7 MZB1 CPA4 DNAJC11 PCDHGB6 MCF2 KMT5A DUS4L MSH4 PTHLH FBN1 TWF1 NHERF2
APPBP2 DCT STARD3 AZGP1P1 HEG1 GSN-AS1 DIAPH3 UBA5 DHFR RAB9BP1 GABRA3 ZXDB HIF3A INSL6 BORCS6 RETREG1 GREB1 MYH6 PYGO1 RFXAP GNPDA1 MS4A2 KPNA1 CDC42 MROH7
TFEB VPS45 RPGRIP1L PIK3R3 MRPL20 ZFAND3 CRHR2 LSM1 PRO2012 ZNF682 H1-10 NTN1 DUSP7 ACTL7A HLA-DOA YOD1 ANKS1B MOG TMEM50A CYLC1 ULBP1 KIF1C CHEK1 NAG18 HDAC3
ADAM17 MYLK3 JAG2 UPF1 NT5DC2 TSBP1 HOXC8 GYPE SYN1 CYB5R2 TPCN1 NOX3 REG1CP NAGA GAB1 RB1 BPNT1 FIRRM CDC23 PPP1R2C TBC1D9B ZFPL1 ZNF770 KIF21B C22orf46P
NTS ITGB3 VPS8 SYCP1 MYO5A PTP4A2 GSC2 BPY2 ADAR DR1 GAGE1 KRTAP4-7 SLCO2B1 PLAU TP63 KCNJ1 PPP2R5A PML PREX2 PLA2G6 CHD9 TAP2 DDX3X JTB KIR3DX1

Set: GPR37 knockdown 96h HT29
